# SP3 KD HUMAN GSE7102 CREEDSID GENE 1548 DOWN

Organism: Homo sapiens
Source: ChEA3 benchmark signatures
Content: genes that go down after a single transcription factor is knocked out, knocked down or overexpressed (GEO study)

Genes (407):
ARL8B, CIRBP, VAPA, CDCA8, CREG1, AMZ2, FHL2, COX6A1, ARHGAP15, HDAC1, THYN1, SHQ1, NOP53, DBI, SLC25A46, RESF1, AURKA, TPM4, UBE2S, PHGDH, RACK1, MTCH1, LUC7L3, SELL, CELF2,
ADI1, CCNB2, ANXA1, JTB, ZC3H4, BEX1, CDC25B, CCT7, SEPTIN6, NT5C2, WTAP, CKS1B, FLOT1, RAN, SF3B2, TRBC1, SRSF6, SSRP1, VPS37B, PTDSS1, ECHS1, NEDD8, DPP8, EIF1B, TIMM8B,
HLA-A, COX4I1, EIF3G, CSTB, ARPC5L, MCM2, CMTM6, IER3, LCK, CCNG1, GLO1, PTTG1IP, GOLGA7, U2AF1, MRFAP1L1, MT2A, MYL12B, TUBB4B, UBE2C, ZNF263, H1-10, TARS1, PHB2, MKNK2, PSMA5,
NHP2, CEBPB, NPC2, DRAP1, CLTA, VOPP1, NGRN, NDUFS3, PRPF8, SRSF2, TRA2B, PSME2, TUBGCP3, ATF4, STAU1, TMEM97, CALM1, IER2, SLIRP, CENPU, EIF3E, NXT1, GMFG, LIG1, CRIP1,
RPA2, CHCHD2, GSTP1, SNRPD2, FRG1, PTPN7, SETD5, LAMP3, NDUFB1, DDX5, EBP, SF3B5, NDUFV1, SRSF3, HIGD2A, PSMD8, NARS1, RPS15, IDI1, UFC1, GANAB, MDH1, CFAP20, SNRPG, RNASEH1,
CDC20, SAC3D1, SNRPF, UPF3B, EIF3F, BRD4, YWHAE, HCLS1, CYFIP2, MYB, ARPC1B, NASP, CYCS, HMGCR, HLA-C, CUEDC2, ACAT2, FKBP3, PDCD6IP, UQCRB, ISCU, ZC3HAV1, PRKCSH, EDEM1, EIF3CL,
TIMCC, GNA15, GSTM3, TYMS, SCD, SOD1, NXF1, CERS2, GSTO1, PPM1G, YTHDF2, UBA1, CLIC1, HLA-B, NDUFA1, AKT1, ADRM1, VAT1, ARHGEF3, SRSF9, HSPA5, NUCB2, ARPC2, IFT25, CCND3,
MAL, PSMB1, USP16, CCT3, CDIPT, TUBA1C, FBL, DENR, PUDP, RPL3, ICAM3, CTCFL, RPS9, SLC25A3, ACTG1, RBM38, NDC80, TRIM28, ZZZ3, ITGAE, MGST3, RPL10, GABARAP, JUND, POLR1D,
CPSF4, PFN1, RAB8A, MAPK1IP1L, PSAT1, PPP1CA, IP6K2, SH3BP5, RBM4, NME4, CRYBG1, CARS1, ARHGEF6, BCAP31, KIAA0232, LASP1, TMBIM6, KIF14, SNRPB, TMSB10, NPIPA1, RETREG3, RBM15, S100A10, FIBP,
QARS, HSD17B10, COX6B1, UCP2, NACA4P, H4C3, PPT1, PSMB5, SFPQ, ARCN1, TMEM258, PRCP, DDIT4, WASF2, GOLPH3, NAA50, GPSM3, DDOST, KPNB1, APMAP, NDUFB11, LAPTM4A, SP3, CFL1, RNPS1,
EIF3D, RPL13, UQCR10, ZDHHC7, TRAPPC12, HMGN3, PSMB6, RBM12, ARL6IP1, PTTG1, YARS1, TRAC, TMX2, WDR1, ACTR3, NOSIP, CD53, UFD1, PKM, CNOT7, TUBA1A, SLC7A5, TPI1, LSM4, STRAP,
YWHAB, EIF1, HMGCS1, PHC2, DCTN3, GGCT, IDH2, MPC2, ISOC1, PFKP, ECI2, PRKAB1, SLC25A5, BEX3, EIF4H, DHCR24, LTA4H, NARF, CASC3, UQCRFS1, BZW1, FAM111A, KHDRBS1, VBP1, RAD23A,
BOLA2, MYL6B, SSR2, VPS4A, RPL36A, CD81, GMPS, PPP2CA, POLR2G, SPNS1, DCP2, ARHGEF7, TPX2, KLF10, ZCCHC8, ARHGAP45, SEH1L, RHOC, GRHPR, REPIN1, SLC30A1, STMN1, MYD88, CCNI, CPSF7,
CD2, DDX47, RNF4, SPINK2, POLR2F, CARHSP1, MCM7, FDFT1, ETF1, H1-0, EVL, LCP1, AKR1B1, RAP1B, SEC11A, GZMA, WDR83OS, GLYR1, PACSIN2, ZNF410, CD1C, TMEM14B, RAC1, SQOR, SDCBP,
TFB2M, NAP1L1, FXYD5, RCBTB2, CTSG, CHI3L2, DNTTIP2, KRT10, SAE1, PLP2, VDAC2, MAGED1, NDUFAB1, HNRNPM, NCOA4, VIM, MAZ, FADS2, PKD1P1, MZT2A, UXT, COX8A, CORO1A, TBCB, MSL1,
ICAM2, LSM1, CPSF6, SNRNP25, GARS1, RABAC1, COXFA4, CLPP, PDLIM1, COPS3, BZW2, H3-3B, CD1E, EIF3K, VAV1, GMNN, CDCA4, SEM1, FAM168B, RNASEH2A, TKT, GINS2, FDPS, DYNLL1, ASNS,
CAPG, RBM39, ATP5PD, CCT8, PTOV1, TRAJ17, TMA7
